Organism: Homo sapiens
Source: Enrichr library LINCS L1000 Chem Pert
Set type: genes differentially expressed after treatment with a drug or compound
Resource: https://clue.io/

Up-regulated or higher (59):
- AHSP (alpha hemoglobin stabilizing protein)
- ALAS2 (5'-aminolevulinate synthase 2)
- APOD (apolipoprotein D)
- ARID4B (AT-rich interaction domain 4B)
- ATF3 (activating transcription factor 3)
- BIRC3 (baculoviral IAP repeat containing 3)
- BTG1 (BTG anti-proliferation factor 1)
- CA1 (carbonic anhydrase 1)
- CCDC28A (coiled-coil domain containing 28A)
- CCL20 (C-C motif chemokine ligand 20)
- CCL4 (C-C motif chemokine ligand 4)
- CCNB1IP1 (cyclin B1 interacting protein 1)
- CCNG2 (cyclin G2)
- CDKN1B (cyclin dependent kinase inhibitor 1B)
- CHI3L2 (chitinase 3 like 2)
- COCH (cochlin)
- COL9A3 (collagen type IX alpha 3 chain)
- CXCL3 (C-X-C motif chemokine ligand 3)
- DEPP1 (DEPP autophagy regulator 1)
- DLK1 (delta like non-canonical Notch ligand 1)
- EAPP (E2F associated phosphoprotein)
- GADD45B (growth arrest and DNA damage inducible beta)
- GPATCH8 (G-patch domain containing 8)
- GPM6B (glycoprotein M6B)
- GPR137B (G protein-coupled receptor 137B)
- H2AC6 (H2A clustered histone 6)
- HBP1 (HMG-box transcription factor 1)
- ICAM1 (intercellular adhesion molecule 1)
- ICAM2 (intercellular adhesion molecule 2)
- IGF1R (insulin like growth factor 1 receptor)
- IGFBP2 (insulin like growth factor binding protein 2)
- IGHM (immunoglobulin heavy constant mu)
- IRAG2 (inositol 1,4,5-triphosphate receptor associated 2)
- LOC100499177
- LPL (lipoprotein lipase)
- MAOA (monoamine oxidase A)
- MTUS1 (microtubule associated scaffold protein 1)
- NEAT1 (nuclear paraspeckle assembly transcript 1)
- NRIP1 (nuclear receptor interacting protein 1)
- NUPR1 (nuclear protein 1, transcriptional regulator)
- PAN2 (poly(A) specific ribonuclease subunit PAN2)
- PMAIP1 (phorbol-12-myristate-13-acetate-induced protein 1)
- PRKAR2B (protein kinase cAMP-dependent type II regulatory subunit beta)
- PRRC2C (proline rich coiled-coil 2C)
- PSD3 (pleckstrin and Sec7 domain containing 3)
- SAT1 (spermidine/spermine N1-acetyltransferase 1)
- SELENOP (selenoprotein P)
- SLC38A1 (solute carrier family 38 member 1)
- SLC4A1 (solute carrier family 4 member 1 (Diego blood group))
- SLC6A8 (solute carrier family 6 member 8)
- SOD2 (superoxide dismutase 2)
- TFPI (tissue factor pathway inhibitor)
- TNFAIP6 (TNF alpha induced protein 6)
- TRA2A (transformer 2 alpha homolog)
- TSC22D3 (TSC22 domain family member 3)
- TTK (TTK protein kinase)
- TUBB2A (tubulin beta 2A class IIa)
- VCAM1 (vascular cell adhesion molecule 1)
- YBX3 (Y-box binding protein 3)

Down-regulated or lower (48):
SPP1 HSPH1 HSPA1A MYLK SOX9 S100A7 PDZRN3 GREM1 GLIPR1 TPPP3 EPHX1 FASTKD5 TES THAP11 DEFB1 CD24 ACTA2 PCP4 ATP2A2 CKLF S100A8 MFAP5 MAT2A CKB PI3
RAB5IF RGS4 SCGB2A1 KRT6B SGK1 PTPRO PRSS3 CALD1 TPM4 HMGA2 ELK3 JAG1 RRS1 ESR1 FAS SNAP25 DACH1 LGR5 SFN IGFBP7 TRAPPC3 STC1 BCHE

Gene list: LJP006 MCF7 3H-WYE-125132-10
